Gene set: CRCGN015_MCF10A.TP53.M_24H:M17
Species: Homo sapiens
Database: Harmonizome dataset Carcinogenome Chemical Perturbation Carcinogenicity Signatures
Description: cadmium chloride 33.43 um perturbation at 24 h in MCF10A.TP53.M (Carcinogenome)
Set type: small molecule perturbation
Association: gene-small molecule perturbation associations by differential expression of gene following small molecule perturbation
Measurement: gene expression by L1000 assay

Increased expression (76):
- HMOX1 (heme oxygenase 1)
- HBA1 (hemoglobin subunit alpha 1)
- PEX11A (peroxisomal biogenesis factor 11 alpha)
- WFS1 (wolframin ER transmembrane glycoprotein)
- ALDOC (aldolase, fructose-bisphosphate C)
- MSRA (methionine sulfoxide reductase A)
- DYRK3 (dual specificity tyrosine phosphorylation regulated kinase 3)
- ACAA1 (acetyl-CoA acyltransferase 1)
- TBX2 (T-box transcription factor 2)
- TXNRD1 (thioredoxin reductase 1)
- KLHL9 (kelch like family member 9)
- MLLT11 (MLLT11 transcription factor 7 cofactor)
- COMP (cartilage oligomeric matrix protein)
- CEBPD (CCAAT enhancer binding protein delta)
- HERC6 (HECT and RLD domain containing E3 ubiquitin protein ligase family member 6)
- TUBB6 (tubulin beta 6 class V)
- ABHD4 (abhydrolase domain containing 4, N-acyl phospholipase B)
- SH3BGRL3 (SH3 domain binding glutamate rich protein like 3)
- TBXA2R (thromboxane A2 receptor)
- STAMBP (STAM binding protein)
- OXSR1 (oxidative stress responsive kinase 1)
- CENPE (centromere protein E)
- ATP6V0C (ATPase H+ transporting V0 subunit c)
- CD34 (CD34 molecule)
- AP1B1 (adaptor related protein complex 1 subunit beta 1)
- ATG4A (autophagy related 4A cysteine peptidase)
- PECR (peroxisomal trans-2-enoyl-CoA reductase)
- POU4F1 (POU class 4 homeobox 1)
- CD5L (CD5 molecule like)
- HBB (hemoglobin subunit beta)
- ABCC2 (ATP binding cassette subfamily C member 2)
- AGL (amylo-alpha-1,6-glucosidase and 4-alpha-glucanotransferase)
- AAMDC (adipogenesis associated Mth938 domain containing)
- ALX1 (ALX homeobox 1)
- HSD17B11 (hydroxysteroid 17-beta dehydrogenase 11)
- SELENBP1 (selenium binding protein 1)
- FXYD1 (FXYD domain containing ion transport regulator 1)
- SDCBP (syndecan binding protein)
- NECAP1 (NECAP endocytosis associated 1)
- ATP6V1B2 (ATPase H+ transporting V1 subunit B2)
- DCAF6 (DDB1 and CUL4 associated factor 6)
- H2BC12 (H2B clustered histone 12)
- WDR73 (WD repeat domain 73)
- TSPAN7 (tetraspanin 7)
- OLFM4 (olfactomedin 4)
- EED (embryonic ectoderm development)
- CABYR (calcium binding tyrosine phosphorylation regulated)
- ATF3 (activating transcription factor 3)
- ADIPOR1 (adiponectin receptor 1)
- STAT3 (signal transducer and activator of transcription 3)
- PRR13 (proline rich 13)
- RRAS (RAS related)
- MAOB (monoamine oxidase B)
- MXRA8 (matrix remodeling associated 8)
- TNFRSF1A (TNF receptor superfamily member 1A)
- IMPA1 (inositol monophosphatase 1)
- MSRB1 (methionine sulfoxide reductase B1)
- EXOC1 (exocyst complex component 1)
- BAALC (BAALC binder of MAP3K1 and KLF4)
- DCTN1 (dynactin subunit 1)
- CYP46A1 (cytochrome P450 family 46 subfamily A member 1)
- CTBP2 (C-terminal binding protein 2)
- GCLC (glutamate-cysteine ligase catalytic subunit)
- PM20D1 (peptidase M20 domain containing 1)
- CYP4F3 (cytochrome P450 family 4 subfamily F member 3)
- HAGH (hydroxyacylglutathione hydrolase)
- HSPA1A (heat shock protein family A (Hsp70) member 1A)
- RASL12 (RAS like family 12)
- SERPINI1 (serpin family I member 1)
- CCDC85B (coiled-coil domain containing 85B)
- USP18 (ubiquitin specific peptidase 18)
- MTTP (microsomal triglyceride transfer protein)
- PIR (pirin)
- CD99 (CD99 molecule (Xg blood group))
- OS9 (OS9 endoplasmic reticulum lectin)
- PTK2 (protein tyrosine kinase 2)

Decreased expression (70):
TOR1A, PCNA, PSMB8, HSPA8, TIMM9, RALA, NLRP4, BASP1, ANKRD10, OXTR, ENTR1, CLPX, NNT, EXOSC4, SNRPB2, ANKRD36C, MAP6D1, CNIH1, JADE1, PPP1R26, ALDH7A1, ZBTB25, KIF14, RBMX2, GALNT10,
SULT1C4, AK8, SUSD6, FPGS, CTNNBIP1, BACE2, DNAJC4, GOLGA8A, NUP210, VEGFC, TOR1B, NLK, CCL23, DDRGK1, CUTA, KMT5A, RAB3D, TYMS, PUS3, TMEM94, PIH1D1, MTERF3, USP20, WDR55, CCNL2,
ZNF428, SH3GLB2, MVB12B, AMIGO2, RLIM, REV1, STX11, URM1, ESF1, CTSG, NXT1, ZNF93, SIPA1L3, MED24, REXO4, PAQR4, ACTC1, RNF113A, STX5, GRAMD4
